# AD-56-VO78_0.01uM

Organism: Homo sapiens
Source: Harmonizome dataset NIBR DRUG-seq U2OS MoA Box Gene Expression Profiles
Set type: drug perturbation
Association: gene-drug perturbation associations by differential expression of gene following drug perturbation
Measurement: gene expression by RNA-seq

Dose=0.01uM, Serotonin, Serotonin receptor agonist targeting HTR1A, HTR1B, HTR1D, HTR1E, HTR1F, HTR2A, HTR2B, HTR2C, HTR3A, HTR4, HTR5A, HTR6, HTR7, HTR3B, HTR3C, HTR3D, HTR3E (Novartis, 5202)

Increased expression (3):
- RPL11 (ribosomal protein L11)
- RPL37 (ribosomal protein L37)
- PLK5 (polo like kinase 5 (inactive))

Link: https://pubchem.ncbi.nlm.nih.gov/compound/5202
